Organism: Mus musculus
Source: Enrichr library RNAseq Automatic GEO Signatures Mouse
Set type: genes differentially expressed between conditions of a GEO RNA-seq study

Up-regulated or higher (250):
Khdc3 Col4a1 Nanog Tuba1b Fabp3 Pabpc1 Zfp697 Lyar Lima1 Gcnt2 Mageb16 Ptbp3 Slc38a4 Gapdh Smc6 Hspe1 Sall4 H2bc24 Mak16 Zfp710 Ca13 Bex2 Plk4 2610021A01Rik Fgf4
Npm1 Abcf1 Tma16 Zfp986 Gm9920 Tcl1 Inpp5d Zfp820 H3c2 Ahnak Psma8 Lypla1 Map7d3 Cacybp Ran Hells Apoe Spc25 Ptma Fkbp3 Knl1 GM13225 Ubxn2a Gstt2 Tdrd12
Ddx3y Eif3j1 Ftl1-ps1 Ifitm1 Pdcl2 Trp53inp1 Eif2s3y Ftl1 Rnf125 Syce2 Sumo2 Slc2a3 Ina Zfp978 Pnpla8 Zfp518a Syk Nr0b1 Dcun1d1 Zic3 Nutf2 Lin28a Ccng1 Ifitm2 Bin2
Pou5f1 Tbx3 Utf1 Atp5pf Phlda2 Rbmxl1 Crabp1 Dppa5a Lin7c Pnldc1 Dppa2 Bag4 Stmn1 Apela Capsl Rps8 Mt2 Eif2s2 Ly6e Pnma2 Ipo7 Ccne2 Tgif1 Cnpy1 Ddias
Hmgn1 Eno1 Lactb2 Usp7 Eif1 Pmaip1 Hsp90ab1 RP24-325F10.1 Asnsd1 Paics Slc39a10 F11r Ldha Fn1 Dnttip2 Slc29a1 Hat1 Tuba1c Tagln2 Phc1 Zscan10 Gm10275 Rps18 Ccnb1 Rps4l
Zfp980 Rpl18a Spint2 Neil2 Fbln1 Eloc Zfp62 Eif5a Anpep 4930447C04Rik Ano9 Ranbp1 Nucks1 Hormad1 Dlc1 Pno1 Lrrc31 Esco2 Urah Banf1 Hspa5 Nampt Eif3e Gpa33 D1Pas1
Rpl14 Zfp985 Eda Zfp42 Lrrc9 Zfp981 Hsf2bp Cmtm7 Septin1 Igf2bp1 Bex4 Cdca2 Rps23 Trim6 Ttpa Lrrc34 Tma7 Ceacam1 Gng3 Cox6c Sfrp1 Lefty2 Rnf17 Vps29 Zfp998
Mapkapk3 Hsp90aa1 Pakap Zfp36l1 Tpt1 Gulp1 Mymx Gm15500 Cdh1 Lamb1 Adamts14 L1td1 Rbis Ttc9c Crebrf Rbbp7 H2az1 GM28285 Cerkl Gfpt2 Rpl35 Tlk2 Gm42669 Hmgb2 Stmn2
Pign Mt1 Chchd10 Cops2 Serpinh1 Rpl4 Syt14 Gja1 Rpl23 Rps2 Nudc Spaar Tomm20 Rpl17 Zfp984 Eif4e Rpl39l Cox6b2 Mcm2 Triml2 Slc2a1 Got1l1 Myo5c Snrpb2 Ssb
Cripto Actn4 Wiz Ctsz Zfp141 Rps6 Trh Kif20b Tdh Eif1a Actg1 Kpna3 Mis18bp1 Bex1 Plp2 Mdk Ash2l Ppia Slc25a13 Zfp7 A630073D07Rik Morc1 Gm3052 Tceal8 Reg2

Down-regulated or lower (250):
Bcas1, Tmeff2, Qtman, Stmn4, Hid1, Timm10b, Vgll4, Ank2, Mgll, Fndc3b, Slc9d1, Btbd17, Gpr37l1, Rtn1, Vcan, F3, Khnyn, Hdac8, Wsb1, Tnr, Luzp2, Susd4, Rmdn1, Tmem106c, Lhfpl3,
Ddrgk1, Megf10, Acsl3, Pde4b, Pacc1, Rufy1, Slc5a6, Zfp687, Epn2, Gpcpd1, Ptbp2, Snx1, Pcdh9, Hoxd4, Kif3c, Zfp386, Ptprz1, Hmgn3, Slitrk6, Abcd1, Cntd1, Gpr17, Tcf12, Sox6, Dnaaf9,
Ppp1r12b, Rnf112, Arhgap28, GM10800, Taf15, Arsb, Fam234a, Syt11, Inpp5f, Sardh, Map2, Ier5, Neu4, Ifit3, Fxyd1, Adamts4, Arid5a, Cwc22, Xaf1, Ppp1r14c, Arfgap1, Nckap5, Ptn, Irs1, Ttc17,
Gprasp3, Ncam1, Adamts10, Pde10a, Clic4, Mbp, Tspyl4, Negr1, 2510009E07Rik, Ccdc13, Pik3r1, Matn2, Trub2, Rbks, Apol9b, Dclk1, Meis1, Zfp457, Fam13c, Anks1b, Sorcs1, Chl1, Ssbp2, Gprc5b, Cntn1,
Khk, Lrrk2, Myc, Ptgds, Pde7b, Cyp2c29, Rhoj, Pak5, Gsdme, Gjc3, Acox3, Vegfa, Erbb4, Spop, Aox1, Vxn, Pou3f3, Zmynd11, Rin2, Gas7, Cpeb1, Smarca2, Faim2, Nkain2, TAZ,
Grik2, Enpp2, Sparcl1, Kcnh5, Ppfibp1, Slc2a13, Ino80d, Slc2a9, Tns3, Grina, Fgd3, Fry, Olig2, St3gal6, Nomo1, Zeb2, Mapre2, Zbtb20, Babam2, Lrrtm3, Usp18, Rftn2, Lingo4, Paqr8, Tmx4,
Pcdh10, Atraid, Lrp4, Maged1, N4bp2l1, Rufy2, Adamts12, S100b, Prkn, Nav3, Rab28, Inpp4b, Eif2b4, Pcdh17, Nsd2, Brinp3, Tmem128, Nav1, Dcaf8, Iffo1, Ifi27, Col11a1, Rint1, Gm8257, Ccnd1,
Ftdc1, Col16a1, Atat1, Slc18b1, Neurog1, Tial1, Pogz, Gbp6, Golim4, Syt4, Syt1, Man2b2, Opalin, Rap1gap, Nt5e, Zbtb49, Prkcz, Ctif, Flot1, Zfp512, Srgap3, Sfxn4, 4933407L21Rik, Adamts1, Unc5c,
Nrcam, Sema4g, BC034090, Phldb1, Apol9a, Rgs3, Arid2, Pllp, Kmt2e, Dido1, Cpne8, Tmem108, Col6a1, Gatm, Ehd3, Kcnip3, Gm9970, Fmn2, Mapt, Sema3d, Capn6, Prune2, Il1rapl1, Slc2a6, AC149090.1,
Psap, Dnm3, Ica1, Mrpl33, Irgm1, Wls, Lrp1, Rab36, Gria2, Kcna6, Myt1, Aopep, Erbb3, Tnc, Itpr2, Preb, Tia1, Atg10, Vps52, Katnal1, Bmerb1, Zfp608, Lmcd1, Olig1, Cntn4

Set: Radicl-Seq General Principles Rna-Chromatin GSE132191 1
Study: GSE132191
